Organism: Homo sapiens
Source: Enrichr library LINCS L1000 Chem Pert
Set type: genes differentially expressed after treatment with a drug or compound
Resource: https://clue.io/

Up-regulated or higher (90):
- ACTG1 (actin gamma 1)
- ADH5 (alcohol dehydrogenase 5 (class III), chi polypeptide)
- AKR1C2 (aldo-keto reductase family 1 member C2)
- ANKRD12 (ankyrin repeat domain 12)
- ANP32A (acidic nuclear phosphoprotein 32 family member A)
- AP1S1 (adaptor related protein complex 1 subunit sigma 1)
- AP2S1 (adaptor related protein complex 2 subunit sigma 1)
- APEH (acylaminoacyl-peptide hydrolase)
- APOBR (apolipoprotein B receptor)
- APOE (apolipoprotein E)
- ASRGL1 (asparaginase and isoaspartyl peptidase 1)
- ATF1 (activating transcription factor 1)
- ATP1A1 (ATPase Na+/K+ transporting subunit alpha 1)
- BAX (BCL2 associated X, apoptosis regulator)
- BCL2L14 (BCL2 like 14)
- BCR (BCR activator of RhoGEF and GTPase)
- BEX4 (brain expressed X-linked 4)
- BTF3P11 (basic transcription factor 3 pseudogene 11)
- C2CD5 (C2 calcium dependent domain containing 5)
- C5 (complement C5)
- CASKIN2 (CASK interacting protein 2)
- CASP1 (caspase 1)
- CAV2 (caveolin 2)
- CBLL1 (Cbl proto-oncogene like 1)
- CCDC106 (coiled-coil domain containing 106)
- CCDC86 (coiled-coil domain containing 86)
- CCL17 (C-C motif chemokine ligand 17)
- CCL25 (C-C motif chemokine ligand 25)
- CDH3 (cadherin 3)
- CDHR1 (cadherin related family member 1)
- CEP76 (centrosomal protein 76)
- CHCHD7 (coiled-coil-helix-coiled-coil-helix domain containing 7)
- CHMP4A (charged multivesicular body protein 4A)
- CLN3 (CLN3 lysosomal/endosomal transmembrane protein, battenin)
- CNKSR1 (connector enhancer of kinase suppressor of Ras 1)
- COL1A1 (collagen type I alpha 1 chain)
- COL8A2 (collagen type VIII alpha 2 chain)
- CPA4 (carboxypeptidase A4)
- CPD (carboxypeptidase D)
- CRIM1 (cysteine rich transmembrane BMP regulator 1)
- CROCC (ciliary rootlet coiled-coil, rootletin)
- CRTC3 (CREB regulated transcription coactivator 3)
- CRY2 (cryptochrome circadian regulator 2)
- CYP2W1 (cytochrome P450 family 2 subfamily W member 1)
- DCAF10 (DDB1 and CUL4 associated factor 10)
- DLEC1 (DLEC1 cilia and flagella associated protein)
- DLGAP4 (DLG associated protein 4)
- DNAH9 (dynein axonemal heavy chain 9)
- DNMT3L (DNA methyltransferase 3 like)
- DRD2 (dopamine receptor D2)
- DSE (dermatan sulfate epimerase)
- DSG1 (desmoglein 1)
- DTX3 (deltex E3 ubiquitin ligase 3)
- EHD1 (EH domain containing 1)
- EIF1AX (eukaryotic translation initiation factor 1A X-linked)
- EMC7 (ER membrane protein complex subunit 7)
- EP300 (EP300 lysine acetyltransferase)
- EPOR (erythropoietin receptor)
- ERLIN1 (ER lipid raft associated 1)
- FOXF1 (forkhead box F1)
- FOXRED2 (FAD dependent oxidoreductase domain containing 2)
- FSCN1 (fascin actin-bundling protein 1)
- FUT1 (fucosyltransferase 1 (H blood group))
- GCLC (glutamate-cysteine ligase catalytic subunit)
- GRID2 (glutamate ionotropic receptor delta type subunit 2)
- GTSE1 (G2 and S-phase expressed 1)
- H4C1 (H4 clustered histone 1)
- HNRNPH3 (heterogeneous nuclear ribonucleoprotein H3)
- HSD17B11 (hydroxysteroid 17-beta dehydrogenase 11)
- IPO7 (importin 7)
- JUN (Jun proto-oncogene, AP-1 transcription factor subunit)
- KIF5C (kinesin family member 5C)
- MAIP1 (matrix AAA peptidase interacting protein 1)
- NOSIP (nitric oxide synthase interacting protein)
- NR0B2 (nuclear receptor subfamily 0 group B member 2)
- OR2B2 (olfactory receptor family 2 subfamily B member 2)
- PAX4 (paired box 4)
- PCDH7 (protocadherin 7)
- PHKB (phosphorylase kinase regulatory subunit beta)
- PKP3 (plakophilin 3)
- POLE2 (DNA polymerase epsilon 2, accessory subunit)
- PPP2R5D (protein phosphatase 2 regulatory subunit B'delta)
- PRKAG2 (protein kinase AMP-activated non-catalytic subunit gamma 2)
- PTK2B (protein tyrosine kinase 2 beta)
- RBM15B (RNA binding motif protein 15B)
- SNCA (synuclein alpha)
- STXBP2 (syntaxin binding protein 2)
- TCP11L1 (t-complex 11 like 1)
- UBE2C (ubiquitin conjugating enzyme E2 C)
- UNC93B1 (unc-93B1 regulator of TLR signaling)

Down-regulated or lower (69):
ADGRB3, ADGRE3, AGGF1, AMD1, APOA1, APP, ARHGAP35, ARL1, ASB8, ATP8B4, AURKA, BABAM2, BAHD1, C2CD2, CASK, CDC16, CELA2B, CES3, CHST3, CLDN11, CNOT4, COX5B, CYP2A7, DAXX, DCAKD,
DDX27, DEGS1, DUSP3, EED, EHBP1, EPB41L1, FERMT2, FGFR2, FOLH1, FXYD3, GABRG2, GABRR2, GNAS, GPR161, GPX7, GRN, GUCY1A2, H2AC4, H2AC6, HLA-DMA, HMGCS1, IKBKE, JMJD6, KIF14, KIFBP,
MAPKAPK2, MAPKAPK5, OXCT1, PAFAH1B3, PHGDH, PSME2, RAB31, RAI14, RECK, RLBP1, RPL39L, SACK1E, SATB1, SPAG7, STAT5B, TGFBR2, TRAPPC6A, ZC2HC1C, ZDHHC6

Gene set: CPC004 PC3 24H-rottlerin-10.0
